Organism: Mus musculus
Source: Enrichr library SysMyo Muscle Gene Sets
Set type: genes differentially expressed in disease samples or models against controls
Resource: http://sys-myo.rhcloud.com/

Up-regulated or higher (70):
- 0610009L18Rik (RIKEN cDNA 0610009L18 gene)
- 2510009E07Rik (RIKEN cDNA 2510009E07 gene)
- 4930429F24Rik (RIKEN cDNA 4930429F24 gene)
- AA386476 (expressed sequence AA386476)
- Acaa1a (acetyl-Coenzyme A acyltransferase 1A)
- Acot6 (acyl-CoA thioesterase 6)
- Adam9 (ADAM metallopeptidase domain 9)
- Aida (axin interactor, dorsalization associated)
- Alg13 (asparagine-linked glycosylation 13)
- Atrnl1 (attractin like 1)
- BC002059 (cDNA sequence BC002059)
- Bclaf3 (Bclaf1 and Thrap3 family member 3)
- Bud31 (BUD31 homolog)
- Cdk8 (cyclin dependent kinase 8)
- Cpsf4 (cleavage and polyadenylation specific factor 4)
- Cryz (crystallin, zeta)
- Cyp51 (cytochrome P450, family 51)
- Dnajc8 (DnaJ heat shock protein family (Hsp40) member C8)
- Dpyd (dihydropyrimidine dehydrogenase)
- Eif2s3y (eukaryotic translation initiation factor 2, subunit 3, structural gene Y-linked)
- Fbxo11 (F-box protein 11)
- Fem1c (fem 1 homolog c)
- Gar1 (GAR1 ribonucleoprotein)
- Hagh (hydroxyacyl glutathione hydrolase)
- Ift54 (intraflagellar transport 54)
- Kctd18 (potassium channel tetramerisation domain containing 18)
- Klhl28 (kelch-like 28)
- Lpcat1 (lysophosphatidylcholine acyltransferase 1)
- Lyar (Ly1 antibody reactive clone)
- Lztfl1 (leucine zipper transcription factor-like 1)
- Mansc1 (MANSC domain containing 1)
- Mettl8 (methyltransferase 8, methylcytidine)
- Nsmce2 (NSE2/MMS21 homolog, SMC5-SMC6 complex SUMO ligase)
- Lnpk (lunapark, ER junction formation factor)
- Pank1 (pantothenate kinase 1)
- Parp12 (poly (ADP-ribose) polymerase family, member 12)
- Pdzd8 (PDZ domain containing 8)
- Phf10 (PHD finger protein 10)
- Phxr4 (per-hexamer repeat gene 4)
- Pip4p2 (phosphatidylinositol-4,5-bisphosphate 4-phosphatase 2)
- Pola1 (polymerase (DNA directed), alpha 1)
- Prickle1 (prickle planar cell polarity protein 1)
- Rbak (RB-associated KRAB zinc finger)
- Rbm20 (RNA binding motif protein 20)
- Rbm48 (RNA binding motif protein 48)
- Rfwd3 (ring finger and WD repeat domain 3)
- Rnf103 (ring finger protein 103)
- Rtca (RNA 3'-terminal phosphate cyclase)
- Siral2 (SIR2 antiphage like 2)
- Skic8 (SKI8 subunit of superkiller complex)
- Slc30a9 (solute carrier family 30 (zinc transporter), member 9)
- Spata1 (spermatogenesis associated 1)
- Spdyaos (speedy/RINGO cell cycle regulator family member A, opposite strand)
- Spopl (speckle-type BTB/POZ protein-like)
- Ssbp2 (single-stranded DNA binding protein 2)
- Syde2 (synapse defective 1, Rho GTPase, homolog 2 (C. elegans))
- Taf9b (TATA-box binding protein associated factor 9B)
- Tasp1 (taspase, threonine aspartase 1)
- Tent5a (terminal nucleotidyltransferase 5A)
- Thoc7 (THO complex 7)
- Tmeff1 (transmembrane protein with EGF-like and two follistatin-like domains 1)
- Trim39 (tripartite motif-containing 39)
- Trim41 (tripartite motif-containing 41)
- Uggt2 (UDP-glucose glycoprotein glucosyltransferase 2)
- Usp33 (ubiquitin specific peptidase 33)
- Vcf1 (VCP nuclear cofactor family member 1)
- Zfp472 (zinc finger protein 472)
- Zfp51 (zinc finger protein 51)
- Zfp748 (zinc finger protein 748)
- Zfp948 (zinc finger protein 948)

Set: MGS1265 Murine heart age12wk v age6wk GSE50399
Study: GSE50399
